Organism: Homo sapiens
Source: Enrichr library RNAseq Automatic GEO Signatures Human
Set type: genes differentially expressed between conditions of a GEO RNA-seq study

Up-regulated or higher (250):
ABL2 AC008522.1 ACKR3 ADAMTS12 ADGRL2 AHCY ANGPTL4 ANKRD1 ANTXR1 ARFGEF2 ARHGEF28 ARL10 ATP2B4 AXL B4GALT5 BMPER BOLA1 BZW1 CADM3 CANX CAPN2 CAV1 CCBE1 CCDC85C CCL5
CCND1 CD24 CD274 CD44 CD55 CDH11 CFL2 CKAP2 CMBL COL5A1 COL5A2 COL8A1 CPLANE1 CSE1L CYP1B1 DCBLD2 DDX3Y DDX60 DHFRP1 DHX29 DKK3 DNAJC3 DNER DOCK2 DTX3L
DUSP4 DYSF EDIL3 EFEMP1 EFNA5 EGFR EIF5 ELF1 EMB EMC1 EMP1 ENC1 ENDOD1 EPAS1 EPHA2 EPSTI1 ERAP1 EXT1 EYA2 EYA4 F2R F3 FABP5 FABP5P7 FAM20C
FAT3 FLRT2 FN1 FSCN1 G0S2 GALNT3 GDF15 GLIPR1 GNS GPD2 GPNMB GREM1 GYPC HECTD1 HERC6 HEXB HSPD1 HSPH1 HTRA1 IARS1 IFI44L IFI6 IFIH1 IFIT1 IFIT2
IFIT3 IFITM1 IGFBP4 IGFBP7 IL24 IL6 IL7R IPO11 IPO5 IRS1 IRX2 ISG15 ITGA3 ITGA4 ITGA6 ITGB3 ITM2A KCNMA1 KLF10 KPNA3 KRT17 LAMB3 LAMC1 LAMC2 LHFPL2
LITAF LNPEP LRATD2 LRCH2 LRRK1 MAP1B MAPRE1 MARCHF4 MARK1 MCAM MDM2 MGAT2 MGLL MICAL2 MMP1 MT-ND4L MTMR2 MTMR6 MTND2P28 MTND4P24 MTREX MX1 MX2 MXRA5 MYOF
NCAM1 NDST1 NNT NQO1 NRP1 NT5E NUP155 OAS2 OAS3 OASL OGFRL1 OXCT1 PARP14 PCDHB5 PCDHGB5 PDE1C PHF20 PHLDA1 PIGK PLAU PLCXD2 PLEKHA2 PLPP3 PLXNA2 PODXL
PREX1 PRSS23 PSAT1 PSG5 PTGES PTPN14 PTPRK PTX3 RAD21 RALGAPB RAPH1 RC3H2 RIGI RND3 RSAD2 SAMHD1 SCRN1 SDC4 SEL1L SEMA3E SERINC3 SERP2 SERPINE2 SFRP1 SHISAL1
SLC12A7 SLC37A2 SLC38A2 SLC7A11 SLC7A5 SLF2 SLFN5 SMG7 SNX19 SOAT1 SPINT2 SPOCK1 SPRY4 SRGN STAT1 STC2 SULF2 SUSD5 SYK TAOK1 TENT2 TFRC TGFB2 TGFBI TGFBR1
TGM2 THBD THBS1 THBS2 TIMP2 TLR4 TM9SF2 TMED10 TMEM25 TMEM47 TMTC1 TNC TNFAIP3 TNFRSF21 TNPO1 TRIM14 TRPC4 TTPAL TUBA4A URB2 USP12 VWA1 ZC3H12C ZNF711 ZNFX1

Down-regulated or lower (250):
ABCA7, ABTB1, ACADVL, ADAM33, ADAMTS7, ADGRB2, ADGRL1, AGAP2, AHSA2P, AKR1C3, ALKBH6, AMH, APBB3, ARHGEF25, ARRB2, ARVCF, ASIC3, ASS1, ATG16L2, BACC1, BCAM, BCL3, BOLA2, BRICD5, BRSK1,
BRSK2, BTBD2, C14orf39, C1QL1, C1QL4, C1R, C1RL, C1S, C21orf58, C3, CBX2, CCDC124, CCDC61, CCHCR1, CCL2, CCNL2, CDK10, CDK5RAP3, CDKN2A, CEBPD, CENPT, CEP131, CFB, CHAF1A, CHD3,
CHRD, CHTF18, CIMIP2A, CLASRP, CLSTN3, CLU, CNTROB, COL1A1, COL6A2, CORO6, CRIP2, CROCC, CSRP2, DBNDD1, DDAH2, DDX11, DEPP1, DLG4, DLX4, DMAP1, DMPK, DVL2, EBF4, ECHDC2, EFNB3,
EGFL7, EGR1, ENGASE, EPOR, EPS8L1, EPS8L2, FADS2, FADS3, FAM171A2, FAM193B, FAM229A, FASN, FCHSD1, FER1L4, FGFR4, FOS, FOSB, FOXO4, GABBR1, GATD1, GIGYF1, GLI4, GNB3, GNG7, GP1BB,
GPR162, GS1-21A4.2, GSDMB, GSDMD, H1-0, H1-10, H2AJ, H3C11, HAPLN3, HCFC1R1, HDAC5, HERC2P9, HES4, HEXD, HMG20B, ICAM5, IDUA, IER2, IL32, INAFM1, INSIG1, ISYNA1, JSRP1, JUN, JUNB,
JUND, KCP, KIFC2, KIRREL3, KMT5C, KNOP1, KRI1, LARGE2, LENG8, LIG1, LTBP4, MACROD1, MAN2C1, MAP7D1, MAPK8IP1, MAPK8IP3, MAPT, MC1R, MEIS3, MELTF, MICAL1, MICALL2, MMACHC, MMP19, MROH6,
MSLN, MTA1, MTMR9LP, MXD3, MYO1D, MYRF, MZF1, MZT2A, MZT2B, NASP, NBEAL2, NDUFA2, NISCH, NLGN2, NOXA1, NPDC1, NRGN, NSUN5P1, NXPH4, OSBPL5, P2RY11, PACS2, PCED1A, PDGFRB, PDZD4,
PDZK1IP1, PER1, PGGHG, PIF1, PILRB, PLCXD1, PLD3, PLPP2, PLXNB3, PNPLA2, PODXL2, POLD1, PPFIA3, PPP1R12C, PRR36, RAC3, RECQL4, RHPN1, RING1, RNASEK-C17orf49, RPL22L1, RPL36, RPS8, RRBP1, RTN2,
SAA1, SAA2, SAT1, SCRN2, SDHAP1, SEC31B, SEMA6B, SF3A2, SFI1, SGSM2, SGSM3, SHF, SLC22A17, SLC30A3, SLC4A11, SLX1B, SMARCD3, SNX22, SOX12, SPEG, SPSB3, SREBF1, SSBP3, SYNGR3, TAF15,
TAF1C, TEDC2, THAP7, TLCD2, TLE2, TMEM158, TMEM160, TMEM52B, TNK2, TNNT1, TONSL, TRABD, TTLL3, TUBGCP6, ULK1, WASH6P, WASHC1, XRCC3, YJEFN3, YPEL3, ZACN, ZNF692, ZNF771, ZNF775, ZSWIM9

Gene list: Arsenic-Induced Histone H3 Displaces GSE135637 5
Study: GSE135637
